Gene list: LY-294002-2696
Species: Homo sapiens
Database: Harmonizome dataset CMAP Signatures of Differentially Expressed Genes for Small Molecules
Set type: small molecule perturbation
Association: gene-small molecule associations by differential expression of gene following small molecule perturbation
Measurement: gene expression by microarray

Increased expression (100):
- RHOB (ras homolog family member B)
- LAMA4 (laminin subunit alpha 4)
- PLEKHF1 (pleckstrin homology and FYVE domain containing 1)
- NR4A2 (nuclear receptor subfamily 4 group A member 2)
- ZER1 (zyg-11 related cell cycle regulator)
- DNMBP (dynamin binding protein)
- ZNF446 (zinc finger protein 446)
- KHDRBS3 (KH RNA binding domain containing, signal transduction associated 3)
- USP6NL (USP6 N-terminal like)
- GP6 (glycoprotein VI platelet)
- THPO (thrombopoietin)
- SPTAN1 (spectrin alpha, non-erythrocytic 1)
- RASAL2 (RAS protein activator like 2)
- SCGB2A1 (secretoglobin family 2A member 1)
- ITGB4 (integrin subunit beta 4)
- H2BC4 (H2B clustered histone 4)
- NXN (nucleoredoxin)
- F11R (F11 receptor)
- EZH1 (enhancer of zeste 1 polycomb repressive complex 2 subunit)
- TLX3 (T cell leukemia homeobox 3)
- PRO2964
- NUDT18 (nudix hydrolase 18)
- BTG2 (BTG anti-proliferation factor 2)
- MUC6 (mucin 6, oligomeric mucus/gel-forming (gene/pseudogene))
- IL22 (interleukin 22)
- FLOT1 (flotillin 1)
- H2BC12L (H2B clustered histone 12 like)
- DZIP3 (DAZ interacting zinc finger protein 3)
- H2AC6 (H2A clustered histone 6)
- PQBP1 (polyglutamine binding protein 1)
- CLCA2 (chloride channel accessory 2)
- RNF6 (ring finger protein 6)
- DNAJB2 (DnaJ heat shock protein family (Hsp40) member B2)
- ATG2A (autophagy related 2A)
- AFDN (afadin, adherens junction formation factor)
- IGFBP5 (insulin like growth factor binding protein 5)
- WWTR1 (WW domain containing transcription regulator 1)
- GCH1 (GTP cyclohydrolase 1)
- DUSP1 (dual specificity phosphatase 1)
- NR4A3 (nuclear receptor subfamily 4 group A member 3)
- DYRK1B (dual specificity tyrosine phosphorylation regulated kinase 1B)
- ATP1B1 (ATPase Na+/K+ transporting subunit beta 1)
- TUBB2A (tubulin beta 2A class IIa)
- NFKB2 (nuclear factor kappa B subunit 2)
- H3C10 (H3 clustered histone 10)
- BLZF1 (basic leucine zipper nuclear factor 1)
- GBP2 (guanylate binding protein 2)
- EVI5 (ecotropic viral integration site 5)
- PDE4DIP (phosphodiesterase 4D interacting protein)
- ZCCHC24 (zinc finger CCHC-type containing 24)
- SRPK3 (SRSF protein kinase 3)
- H1-2 (H1.2 linker histone, cluster member)
- LMO4 (LIM domain only 4)
- STX5 (syntaxin 5)
- NAB1 (NGFI-A binding protein 1)
- EFNB2 (ephrin B2)
- FOXO4 (forkhead box O4)
- ANKRD13C-DT (ANKRD13C divergent transcript)
- SAT1 (spermidine/spermine N1-acetyltransferase 1)
- NCAM1 (neural cell adhesion molecule 1)
- TUBA4B (tubulin alpha 4b)
- SRR (serine racemase)
- DUSP4 (dual specificity phosphatase 4)
- SECISBP2L (SECIS binding protein 2 like)
- EGR1 (early growth response 1)
- H2AC17 (H2A clustered histone 17)
- NF2 (NF2, moesin-ezrin-radixin like (MERLIN) tumor suppressor)
- TAGLN3 (transgelin 3)
- DUSP6 (dual specificity phosphatase 6)
- H2BC11 (H2B clustered histone 11)
- BIRC3 (baculoviral IAP repeat containing 3)
- CD83 (CD83 molecule)
- GABARAPL1 (GABA type A receptor associated protein like 1)
- H2BC5 (H2B clustered histone 5)
- KCNE2 (potassium voltage-gated channel subfamily E regulatory subunit 2)
- H2AC11 (H2A clustered histone 11)
- MYBL1 (MYB proto-oncogene like 1)
- TRIM36 (tripartite motif containing 36)
- ZFP36 (ZFP36 zinc finger CCCH-type)
- MNMIP1 (manchette microtubule inner protein 1)
- CYP2F1 (cytochrome P450 family 2 subfamily F member 1)
- H2BC6 (H2B clustered histone 6)
- EGR2 (early growth response 2)
- LEPR (leptin receptor)
- ZBTB20 (zinc finger and BTB domain containing 20)
- N4BP2L2 (NEDD4 binding protein 2 like 2)
- PARD6A (par-6 family cell polarity regulator alpha)
- PDLIM7 (PDZ and LIM domain 7)
- MCTP2 (multiple C2 and transmembrane domain containing 2)
- DOCK4 (dedicator of cytokinesis 4)
- MDM2 (MDM2 proto-oncogene)
- STYK1 (STY kinase 1)
- ARID4B (AT-rich interaction domain 4B)
- GLS (glutaminase)
- CREM (cAMP responsive element modulator)
- IDS (iduronate 2-sulfatase)
- SERPINI1 (serpin family I member 1)
- EGR3 (early growth response 3)
- H2BC8 (H2B clustered histone 8)
- EPHB2 (EPH receptor B2)

Decreased expression (98):
- AARS1 (alanyl-tRNA synthetase 1)
- AGPAT3 (1-acylglycerol-3-phosphate O-acyltransferase 3)
- APBB1IP (amyloid beta precursor protein binding family B member 1 interacting protein)
- APOL6 (apolipoprotein L6)
- BAHCC1 (BAH domain and coiled-coil containing 1)
- BATF3 (basic leucine zipper ATF-like transcription factor 3)
- BCAT1 (branched chain amino acid transaminase 1)
- CA2 (carbonic anhydrase 2)
- CACNA2D3 (calcium voltage-gated channel auxiliary subunit alpha2delta 3)
- CBFA2T3 (CBFA2/RUNX1 partner transcriptional co-repressor 3)
- CBS (cystathionine beta-synthase)
- CCDC86 (coiled-coil domain containing 86)
- CCL2 (C-C motif chemokine ligand 2)
- CCNJ (cyclin J)
- CCR2 (C-C motif chemokine receptor 2)
- CHAC1 (ChaC glutathione specific gamma-glutamylcyclotransferase 1)
- CHST10 (carbohydrate sulfotransferase 10)
- CLCF1 (cardiotrophin like cytokine factor 1)
- COLGALT2 (collagen beta(1-O)galactosyltransferase 2)
- CTH (cystathionine gamma-lyase)
- CTNNBIP1 (catenin beta interacting protein 1)
- CTSG (cathepsin G)
- CTSL (cathepsin L)
- CX3CR1 (C-X3-C motif chemokine receptor 1)
- DDN (dendrin)
- DDX54 (DEAD-box helicase 54)
- DDX60 (DExD/H-box helicase 60)
- DEAF1 (DEAF1 transcription factor)
- DEF8 (differentially expressed in FDCP 8 homolog)
- DENND2D (DENN domain containing 2D)
- DEPTOR (DEP domain containing MTOR interacting protein)
- DFFB (DNA fragmentation factor subunit beta)
- DPH2 (diphthamide biosynthesis 2)
- EIF4EBP1 (eukaryotic translation initiation factor 4E binding protein 1)
- FBXW4P1 (F-box and WD repeat domain containing 4 pseudogene 1)
- FJX1 (four-jointed box kinase 1)
- GFI1 (growth factor independent 1 transcriptional repressor)
- GPD1L (glycerol-3-phosphate dehydrogenase 1 like)
- HGF (hepatocyte growth factor)
- HP (haptoglobin)
- HYAL2 (hyaluronidase 2)
- INHBE (inhibin subunit beta E)
- IRF8 (interferon regulatory factor 8)
- KBTBD11 (kelch repeat and BTB domain containing 11)
- KCNA3 (potassium voltage-gated channel subfamily A member 3)
- LGR4 (leucine rich repeat containing G protein-coupled receptor 4)
- MAN1C1 (mannosidase alpha class 1C member 1)
- MCM3AP-AS1 (MCM3AP antisense RNA 1)
- MOCOS (molybdenum cofactor sulfurase)
- MS4A6A (membrane spanning 4-domains A6A)
- MYC (MYC proto-oncogene, bHLH transcription factor)
- NAT10 (N-acetyltransferase 10)
- NFE2 (nuclear factor, erythroid 2)
- NFE2L3 (NFE2 like bZIP transcription factor 3)
- NOL6 (nucleolar protein 6)
- ORM1 (orosomucoid 1)
- PCK2 (phosphoenolpyruvate carboxykinase 2, mitochondrial)
- PES1 (pescadillo ribosomal biogenesis factor 1)
- PFAS (phosphoribosylformylglycinamidine synthase)
- PRTN3 (proteinase 3)
- PSAT1 (phosphoserine aminotransferase 1)
- PUS1 (pseudouridine synthase 1)
- PYCR3 (pyrroline-5-carboxylate reductase 3)
- RHOBTB1 (Rho related BTB domain containing 1)
- RHOH (ras homolog family member H)
- RNASE2 (ribonuclease A family member 2)
- RNH1 (ribonuclease/angiogenin inhibitor 1)
- RPP25 (ribonuclease P/MRP subunit p25)
- SERPINB2 (serpin family B member 2)
- SLC25A15 (solute carrier family 25 member 15)
- SLC29A2 (solute carrier family 29 member 2)
- SLC2A5 (solute carrier family 2 member 5)
- SLC7A5 (solute carrier family 7 member 5)
- SLITRK5 (SLIT and NTRK like family member 5)
- STC2 (stanniocalcin 2)
- TBXAS1 (thromboxane A synthase 1)
- TEC (tec protein tyrosine kinase)
- TERT (telomerase reverse transcriptase)
- TFAP4 (transcription factor AP-4)
- TGM5 (transglutaminase 5)
- THBS4 (thrombospondin 4)
- TM6SF1 (transmembrane 6 superfamily member 1)
- TMEM268 (transmembrane protein 268)
- TNS3 (tensin 3)
- TRHDE (thyrotropin releasing hormone degrading enzyme)
- TRIB3 (tribbles pseudokinase 3)
- TRIM16 (tripartite motif containing 16)
- TSPYL2 (TSPY like 2)
- TWNK (twinkle mtDNA helicase)
- UNC93B1 (unc-93B1 regulator of TLR signaling)
- URB2 (URB2 ribosome biogenesis homolog)
- USP6 (ubiquitin specific peptidase 6)
- VNN2 (vanin 2)
- WT1-AS (WT1 antisense RNA)
- XAF1 (XIAP associated factor 1)
- ZHX2 (zinc fingers and homeoboxes 2)
- ZNF76 (zinc finger protein 76)
- ZNHIT2 (zinc finger HIT-type containing 2)
